Gallic acid_NCI-H1573
Homo sapiens, Harmonizome dataset Tahoe Therapeutics Tahoe 100M Perturbation Atlas

Gallic acid perturbation in NCI-H1573 cell line (Tahoe Therapeutics)

Set type: drug perturbation
Association: gene-drug perturbation associations by differential expression of gene following drug perturbation
Measurement: gene expression by RNA-seq

Increased expression (100):
GRAMD1B, ELL2, MCL1, LMO7, ERRFI1, TOP1, PM20D1, SEMA3C, BCAR3, PDE4D, DSPP, CES1, INTS6, AHNAK, CEMIP, AGO2, LAMA4, ATF6, ENO1, TSC22D2, MYH9, DSCAM, SYAP1, CPE, SIPA1L1,
IRS2, MAP2K1, B3GNT5, HOMER1, TBC1D8, ANXA1, HIVEP2, FNDC3A, DOCK5, MAP4K4, PACSIN2, NR3C1, SAMD4A, HECTD1, AKAP12, PLEC, RNF149, MACF1, GCLC, PTPN1, TES, NPC1, DYNC1H1, GOLGB1, LHFPL2,
MT2A, MYOF, CD163L1, SFPQ, FZR1, BIRC3, ATP11A, HDAC4, PPFIA1, ATP1A4, TANC2, RPSA2, PCBP2, NPM1, JMJD1C, DNAJC5, ATP2B1, LRP12, YAP1, USP9X, RPL3, BMP6, UBR4, SIK3, BCL9L,
DIAPH1, JAK1, EXOC6B, MOSMO, EIF4B, CCNH, SLC26A2, LRBA, POTEF, HSPA8, ETS1, MYL6, GAREM1, ZC3H12B, TNFAIP8, SLC9D1, ACTG1, ANKRD11, HYOU1, HNRNPA1, STK24, EEF2, RALGAPA2, DDX6, JARID2

Decreased expression (100):
ERO1A GAPDH NDRG1 ASPH EGFR PTPRM TMSB10 CXCL8 EGR1 NABP1 OSMR PTGS2 HERC4 HSPA5 CDCP1 CEACAM5 SLC7A11 TPT1 IGFBP3 CAV1 ZMYND8 BRIP1 SOD2 HMGA1 PDLIM5
FNDC3B H1-0 RAB27B RICTOR B2M RBPJ CCND1 ATP1B1 S100A10 MYO1D LRP1B IER3 RPL35A PDE8A FTL MAP3K5 PHLDA1 FTH1 PATJ UGDH RAB7A PTMA NHS RAP1B GSK3B
CEACAM6 PDIA3 FHIP1A BTG1 RPS24 BIRC6 TAS2R14 TMEM165 SERPINB1 AGR2 ANKRD10 CAPN2 GM2A RASA2 TRAF3 ATG7 EFNA5 TNS3 MCU EHBP1 RAB1A GBE1 MAML2 RPS6 SLMAP
RPS25 NFKBIZ SLC38A1 CYP24A1 KRT8 TMTC2 VDAC1 HLA-B TRIO CELSR1 GNAS RIN2 KMT2E ARRDC3 NCOA7 PDE4B ABCC3 SP100 SLCO4A1 LIMCH1 PTPRJ CERT1 NAMPT WSB1 EBF1
